apomorphine
Homo sapiens, Harmonizome dataset LINCS L1000 CMAP Chemical Perturbation Consensus Signatures

Set type: small molecule perturbation
Association: gene-small molecule associations by differential expression of gene following small molecule perturbation
Measurement: gene expression by L1000 assay

Increased expression (25):
- SLC5A6 (solute carrier family 5 member 6)
- PREB (prolactin regulatory element binding)
- FIS1 (fission, mitochondrial 1)
- DDX1 (DEAD-box helicase 1)
- ST3GAL5 (ST3 beta-galactoside alpha-2,3-sialyltransferase 5)
- LYST (lysosomal trafficking regulator)
- RSAD1 (radical S-adenosyl methionine domain containing 1)
- SNAP25 (synaptosome associated protein 25)
- RNASE2 (ribonuclease A family member 2)
- ZBTB18 (zinc finger and BTB domain containing 18)
- CFD (complement factor D)
- CDK5R1 (cyclin dependent kinase 5 regulatory subunit 1)
- MAN2B1 (mannosidase alpha class 2B member 1)
- POLR3D (RNA polymerase III subunit D)
- CRK (CRK proto-oncogene, adaptor protein)
- SEPTIN4 (septin 4)
- CD302 (CD302 molecule)
- LINC00574 (long independently transcribed non-coding RNA 574)
- CXCR1 (C-X-C motif chemokine receptor 1)
- SLC4A1AP (solute carrier family 4 member 1 adaptor protein)
- RNASE3 (ribonuclease A family member 3)
- PRKCH (protein kinase C eta)
- PBX3 (PBX homeobox 3)
- NME1 (NME/NM23 nucleoside diphosphate kinase 1)
- COPS7A (COP9 signalosome subunit 7A)

Decreased expression (7):
- NOS3 (nitric oxide synthase 3)
- HS2ST1 (heparan sulfate 2-O-sulfotransferase 1)
- PRKCQ (protein kinase C theta)
- PTP4A3 (protein tyrosine phosphatase 4A3)
- CTSV (cathepsin V)
- RPP38 (ribonuclease P/MRP subunit p38)
- GLB1L2 (galactosidase beta 1 like 2)
